# Esmolol-27 mg/kg in Saline-Rat-Heart-5d

Organism: Rattus norvegicus
Source: Enrichr library DrugMatrix
Set type: genes differentially expressed in rat or human cells and tissues after a compound
Resource: https://ntp.niehs.nih.gov/drugmatrix/

Up-regulated or higher (297):
Asxl1, Ifngr1, Tppp3, Cox5a, Rps17, Bag3, Atp1b1, Ybx3, Scn7a, Acadvl, Sh2b1, Xirp1, Tgm2, Hspa5, Rrad, Clic2, Got2, Chkb, Pnp, Myl3, Vps51, Cd36, Anxa2, Shmt2, Serp1,
Ca3, Slc16a1, Mfap5, Pld2, Emc10, Pmpca, Alas1, Spcs3, Eif5, Dapk1, Acta2, Lmod2, Npy, Anxa1, Loxl1, Pdk4, Ankrd10, Prdx1, Cdo1, Hdac5, Mmrn2, Trappc2, Phb2, Ctbp1, Rab11fip5,
Inhbe, Rpl39, Nexn, Hrg, Rps6, Eif4a1, Eif5b-ps1, Srsf5, Hprt1, Golga7, Pabir1, Hspb8, Hspa8, Cnn1, Hspb3, Sdcbp, Pmp22, Hadh, Dennd5a, Fabp4, Col6a1, Hk1, Bzw2, Apoe, Cd63,
Nnt, Rcn3, Ccn3, Ap2m1, Akr1b1, Txn1, Npm1, Fasn, P4hb, Bsg, Ywhah, Fgl2, Tmed9, Obscn, Cidea, Gsta2, Rbm10, Myh11, Cpt1b, Lsp1, Srsf11, Ctbs, Pgam1, Egln3, Rpl6,
Cdc42, Mrps5, Pnpla2, Atp5po, Dkk3, Dot1l, Zfp36, Dgat2, Rps19, Tagln, Alox15, Itm2c, Tnfsf12, Nlgn2, Dsp, Polr2f, Gc, Nedd4, Dync1i1, Anp32e, Itga8, Btg2, Abra, Rnase4, St3gal6,
Bpnt1, Cav1, Cacna2d1, Phlda1, Cbfb, Alpk3, Glod5, Lmcd1, Acta1, Jun, Pdlim3, Ucp2, Mavs, Hadhb, Clic5, Vim, Ppp4r3a, Slain2, Vwf, Egr1, Anxa5, Abcc1, Enc1, Cox18, Dynll1,
Hnrnpm, Slc25a4, Sorbs2, Cycs, Slc25a3, Eln, S100a4, Casq2, Sptbn1, Psmb7, Cops4, Mgp, Gpx3, Cisd3, Ptgis, Fhl2, Gja1, Klhl41, Acly, Aoc3, Per1, Csrp3, Tpm2, Retsat, Ppp1cb,
RGD1564906, Bmal1, Klc4, Arhgap21, Serping1, Vdac2, Acox1, Mmp14, Rack1, Ndel1, Tuba1b, Fgf9, Sgcb, Wdr13, Hacd1, Use1, Ghdc, Snx3, Ube2b, Cggbp1, Echdc1, Plat, Ldhal1, Dlc1, Katnbl1,
Tpt1, Ttn, Atp5mc2, Sparcl1, Ift43, Depp1, Tmem65, Tubb4b, Acsl1, Ccdc80, Trim35, Fat1, C1h11orf58, Gda, Gmpr, Stt3b, Mmp2, Acadm, Hltf, Kcna2, Serpini2, Fhl1, Cs, Cope, Pkp2,
Prdx2, Rxrg, Fbln5, Eif4e, Slc38a2, Spop, Pcca, Ppp2r1b, Tcp1, Cox8b, Tfrc, Anapc2, Fkbp1a, Ppp2ca, Lix1l, Vdac3, Agpat2, Tmem14c, Flna, Laptm4b, Tnfrsf12a, Hnrnpk, Ndufb8, Gask1b, Pck1,
Rrp7a, Postn, Tgfb3, Vps25, Cpt2, Fh, Abhd8, Idh3g, Fos, Atp1b3, Ctsd, Tln1, Nedd8, Itga7, Abi3bp, Pde4dip, Dcn, Pdlim4, Mrfap1, Atf3, Igfbp5, Sparc, Phlda3, Lhfpl6, Smim7,
Tmem212, Tceal9, Rnpep, Col4a5, Phldb1, Pttg1ip, Cdkn1a, Wls, Adamts1, Txnip, Ucp1, Dusp2, Bri3, Ccn2, Nipsnap1, Col1a1, Rgs2, Tnni3, Pccb, G0s2, Zeb1, Sln

Down-regulated or lower (303):
Abcf2, Abhd18, Acaa2, Acadl, Acat1, Acot13, Adra1b, Adsl, Afg3l2, Agl, Ak3, Akap17a, Akt1, Aldh6a1, Amfr, Anapc11, Apln, Araf, Arf4, Arl6ip5, Arl8b, Asic3, Atad1, Atp5f1a, Atp5f1c,
Atp5mc1, Atp5mc3, Atp5mf, Atp5pb, Atp6v0b, Atp6v1c1, Bach1, Baiap2, Banf1, Bckdk, Brpf1, Btbd1, Btf3, C1h19orf81, C1qbp, Ca14, Cavin1, Cavin3, Ccdc167, Ccnd2, Ccng1, Cd74, Cdc45, Chpt1, Chst10,
Churc1, Cipc, Cisd1, Clpx, Clta, Cmbl, Coa5, Col4a1, Col5a1, Cops9, Coq10a, Coq7, Cox14, Cox17, Cox7a2l, Cox7b, Cryab, Crym, Csde1, Ctdsp1, Cul3, Cxxc5, Ddc, Dhdds, Dhrs11,
Dhrs7c, Dmrt2, Dnaja2, Dnpep, Doc2g, Echs1, Eef1b2, Eef2, Ehd2, Eif2s2, Eif3g, Eif4g2, Emc2, Esd, Etfb, Ets2, Fam111a, Fam162a, Fech, Fth1, Gadd45a, Gadd45gip1, Gatad2b, Glrx3, Glul,
Gpcpd1, Gpsm1, Gtf2h5, Guk1, Gypc, H2az2, Hand1, Hbs1l, Hectd1, Hhatl, Hmga2, Hmgb1, Hmgn3, Hopx, Hsbp1, Hspb7, Hspe1, Ibsp, Idh3a, Inpp5a, Inpp5f, Iqsec2, Kcnt1, Kdelr1, Kgd4,
Kmt2b, Kmt5a, Lamb1, Lamtor2, Larp4b, Ldaf1, Ldb3, Ldha, Ldhb, Lgals1, Lrpprc, Ltbp4, Lynx1, Macrod1, Maf1, Mag, Mapk8ip1, Mcee, Mcrip2, Mdh2, Micos10, Mims1, Mlip, Mpc1, Mrpl11,
Mrpl16, Mrpl17, Mrpl21, Mrpl3, Mrpl30, Mrpl41, Mrpl42, Mrpl45, Mrpl9, Mrps14, Mrps16, Mrps18b, Mrps23, Mrps24, Mrps25, Mrps28, Mrps35, Mrps7, Mrps9, Mtch2, Mtmr2, Mtx2, Myadm, Myadml2, Mybpc3,
Mylk3, Nap1l4, Napa, Ndufa10l1, Ndufa3, Ndufa5, Ndufaf8, Ndufb10, Ndufb11, Ndufb5, Ndufb7, Ndufs2, Ndufs6, Ndufv2, Nek9, Ngdn, Nid2, Nit1, Nme2, Nop10, Nptn, Nptxr, Nr0b2, Nrep, Nudt3,
Obscn, Oxa1l, Pacc1, Paf1, Palm2akap2, Pcsk7, Pdcd6, Pdk1, Pdlim1, Pdp1, Pecr, Penk, Pfdn5, Pgap6, Pgk1, Pitpnb, Pkig, Pln, Pmm2, Pole4, Popdc2, Ppif, Ppp1r18, Prp2, Prph,
Psenen, Psma5, Psmb4, Psmc1, Psmc4, Psme1, Ptgr1, Pts, Pxmp2, Rab3a, Ran, Rapgef5, Rbbp7, Rere, RGD1561181, RGD1565157, Rhot1, Rnf114, Rpl21, Rpl23, Rpl32, Rps11, Rps8, Rtl8a, S100a16,
Sar1b, Scp2, Sdhb, Sdhd, Selenow, Sert1, Smad5, Sod2, Son, Sorbs1, Spink8, St3gal5, Stmn1, Sub1, Swi5, Sypl1, Taf4, Tcea3, Tcf4, Tcp11l2, Timm10, Timm21, Timm8a1, Tle5, Tmem126a,
Tmem147, Tmem256, Tmem38a, Tmem50b, Tmod1, Top1, Tpd52l1, Tpm1, Trim72, Tsen34, Tspan3, Ttc1, Ttc13, Ubl3, Ubxn6, Ugp2, Uqcc2, Uqcrc2, Uqcrh, Urod, Usp28, Usp47, Uxt, Vegfa, Vps26a,
Vps29, Vtn, Zfand6
